# GSE149468 Fasting-18Hrs Mm Posterior-SubcutWAT

Organism: Homo sapiens
Source: Enrichr library Diabetes Perturbations GEO 2022
Set type: genes differentially expressed in disease samples or models against controls
Resource: https://appyters.maayanlab.cloud/#/Gene_Expression_T2D_Signatures

Up-regulated or higher (187):
ACACA, ACLY, ACOT11, ACSM3, ACSS2, ADCY10, ADPRHL1, AGPAT2, ALDOB, ANGPTL8, ANO3, APLN, APOA1, APOA4, APOB, APOC3, ARHGDIG, ASPG, ASPNAT, ATP6V1C2, BCL2L10, BPIFB2, BRINP2, CABLES1, CAMKV,
CAPN9, CBLN2, CEBPB, CEND1, CES4A, CHGB, CIDEA, CIDEB, CLSTN3, COX7A1, CPN2, CPT1B, CRB2, CRLF1, CXCL2, DDI2, DDO, DIO2, DISP2, DLX5, DMTN, DNAJC22, DNER, EFCAB8, ELOVL2,
ELOVL3, ELOVL6, ENTPD8, FABP2, FABP3, FAM110C, FAM151A, FAM163B, FASN, FGF21, FMR1NB, FOXO6, FOXR2, GABRA1, GABRA6, GALE, GCK, GJB6, GLDC, GNAO1, GNG13, GPD1, GPRC5D, GRIA2, GYS2,
HAPLN3, HDHD3, HEPHL1, HK2, HOXC5, HRK, IGSF21, IL4, IMMP2L, INA, INSIG1, JAKMIP3, JPH4, KCNB1, KCNJ14, KCNK3, KLB, KLF14, KRT79, LCTL, LDLR, LEAP2, LENEP, LEP, LIPF,
LRRC71, LRRTM3, MAB21L2, MAGEL2, ME1, MEP1B, MEST, MGAM, MID1IP1, MLXIPL, MTFP1, MYH7B, MYOM3, NAP1L2, NAP1L5, NCAN, NEUROD1, NOL4, NRSN1, NTSR2, OTOP1, P2RX5, PANK1, PAQR9, PCDH11X,
PCDHB6, PCDHGB6, PEMT, PHLDA3, PHOSPHO1, PLA2G5, PLD6, PLIN5, PNPLA3, POLN, POU4F2, PPP1R3B, PPP1R3D, PRAP1, PRSS27, PTCH2, PTGER3, RASD1, RBP2, RGS7, RHBG, RIMS4, RPL39L, S100B, SACK1A,
SC5D, SCO2, SDSL, SEZ6, SLC1A6, SLC25A1, SLC25A34, SLC25A48, SLC27A2, SLC2A5, SPAG8, SPATA17, SPOCK1, SPRY4, STMN3, SULT1E1, SULT4A1, SYCP3, TCF15, TECTB, TFF3, TFR2, THRSP, TINAG, TMEM178B,
TMEM253, TMEM79, TMPRSS6, TMPRSS9, TPH2, TRIM67, TTR, UCP1, VAT1L, VIP, WNT10A, ZCCHC12

Study: GSE149468
